Set: LJP005 MCF7 24H-PD-0325901-3.33
Species: Homo sapiens
Database: Enrichr library LINCS L1000 Chem Pert
Set type: genes differentially expressed after treatment with a drug or compound
Resource: https://clue.io/

Up-regulated or higher (18):
ATP9A, DIO1, DUSP1, GOLGA8A, GPER1, HILPDA, HMOX1, HSPA2, MEF2C, MINDY1, NID1, PADI2, PCK1, PROM1, RBP1, TNFSF10, VLDLR, WASF3

Down-regulated or lower (24):
PPP3CA CYTL1 SPRY2 SCCPDH ITGB5 TGFBR2 PGC GLIPR1 ODC1 TIMP1 CAV1 BASP1 CLU IDE DDX3Y TIAM1 CCND1 TUBA4A CTSZ DUSP4 AHNAK2 EIF1AY TM4SF1 CPE
